Cytomegalovirus Lytic H3K9 Demethylases GSE97041 1
Homo sapiens, Enrichr library RNAseq Automatic GEO Signatures Human

Study: GSE97041
Set type: genes differentially expressed between conditions of a GEO RNA-seq study

Up-regulated or higher (250):
ABL2 ACSL1 ADAM17 ADGRB1 ADGRE2 AGAP3 AKIRIN2 AKT1S1 ALCAM ANKRD10 ANKRD18DP ANKRD28 ANXA1 ANXA5 ARHGAP21 ARHGAP25 ARL4A ARRDC2 ATF3 ATG4B ATP10A ATP1B1 ATP6V0A1 ATP6V1C2 B4GALT5
BAG3 BAIAP2 BASP1 BCL2L12 BCL6 BHLHE40 BTG2 BZW1 C5AR1 C5AR2 CAMKK1 CCL24 CD36 CD55 CD63 CD83 CDKN1A CDKN2AIP CEP170B CLIP2 COL7A1 CSF1 CSRNP1 CTSB CTSL
CYP19A1 CYP1B1 CYP27B1 DAB2 DDIT3 DHX34 DLGAP4 DNAJA4 DOT1L DTX4 DUSP2 DUSP4 DUSP5 DUSP6 DYRK2 EGR1 EGR2 EGR3 EMP1 EMP3 ETF1 FABP5 FGR FHOD1 FMNL1
FNIP2 FOS FOSL1 FTH1 FTL GAS2L3 GCLC GDF15 GEM GPNMB GTF2A1 HBEGF HEBP1 HIVEP1 HMGA1 HMOX1 HOMER1 HRH1 HSD3B7 IER2 IFI30 IL4I1 IL4R INSIG1 IRF3
IRGQ ITGAX JUNB JUND KANK1 KCNN4 KDM6B KIRREL2 KLF10 KLHL24 KLHL6 KPNA4 LACC1 LACTB LANCL3 LGALS3 LIMK1 LIMS1 LPL LPXN MAFB MAFF MAFK MAML2 MAN1A1
MAP1LC3B MAP2K3 MAP4K3 MATK MC1R MCL1 MDGA1 METRNL MFSD12 MFSD2A MGAT1 MIDN MRNIP MSC MTSS1 MXD1 MYBPH MYO1E NAA20 NAB2 NFATC1 NFATC3 NFE2L2 NFKB1 NFKB2
NFKBIA NFKBID NFKBIE NIBAN2 NOP10 NPC1 NPTX1 NRP1 NRROS NXF1 OCSTAMP P2RX4 P2RX7 PABPC4 PCDHGC3 PCSK6 PDGFA PDLIM4 PEA15 PHC1 PHLDA1 PHLDA2 PHLDB1 PI4K2A PIM1
PIM3 PKDCC PLAUR PLEK PLEKHO1 PLIN2 POU2F2 PPARD PPARG PPIF PPP1R15A PPP1R18 PTGER4 PTGS1 PTPRE RAB7B RASGEF1B RASGRF1 RELB RESF1 RGCC RGS16 RGS2 RHBDF1 RND3
RP11-465B22.3 RP3-342P20.2 RUSC2 SDC4 SERTAD1 SERTAD2 SGK1 SH2B3 SH3BP5 SH3GLB1 SLC12A6 SLC17A5 SLC20A1 SLC2A3 SLC5A3 SLC6A6 SPAG9 SPHK1 SPIRE1 SPRY2 SQLE SQSTM1 SSBP4 STARD8 STRIP2
STX4 TBC1D17 TBC1D2 TGFBR1 TGIF1 TIMP1 TMEM158 TMT1B TNFAIP3 TNFRSF21 TNFSF15 TRERF1 TRIB1 TSC22D1 TSHZ1 TSPOAP1 ULBP2 VASP VIM YES1 ZC3H12C ZDHHC11 ZFP36 ZFP36L1 ZNF267

Down-regulated or lower (250):
QNG1, DENND10, FAM107B, TUBGCP3, HEATR5B, RASGRP4, E2F8, SFXN3, MAPK14, DTL, TCEANC2, ALDH1L2, HOXA13, SKIC3, PAQR8, RAD50, E2F2, PARP4, RALGAPA2, SCAMP5, CAMK2G, TDRD7, ADGRG5, FAM220A, KSR1,
GNB5, RAD54L, OTULINL, PCYOX1L, CACNA2D3, MGAT4A, VSIR, ACOT2, PRKAB2, ALAD, CNTNAP3B, TRIM66, BUB1B, XYLT2, CPPED1, CD300LF, RET, ABHD10, DGLUCY, C21orf58, C5, GIMAP6, FAM217B, SAMHD1, PPP1R12B,
DISC1, THSD7A, TASL, NBEAL2, DAPP1, SNTB1, KLF11, DACH1, PTK2B, KIF20A, CX3CR1, NUDT4, ERLIN1, KBTBD7, PSIP1, CCNE2, FRMD3, C11orf21, RNASEL, PREX1, ADCY7, ZMYM3, DENND3, MMS22L, PCK2,
ICMT, STING1, RIMS3, IFFO1, MYB, AP4B1, BRI3BP, TMEM105, TRGC1, MLKL, MYD88, RAB44, BARD1, BRCA1, NLRP3, MPHOSPH9, TBC1D14, RHOU, EHMT2, POGLUT3, MAP3K1, AJUBA, IPCEF1, NAA80, PCYOX1,
CYBC1, RGS14, CIT, KCTD12, ZNF252P, NAA40, VPS26B, IDH1, RRM2, PTPN18, H6PD, NSD1, DCK, TMEM63A, FRY, PTPN22, DOK3, IRF8, FLOT2, MPPE1, DSN1, ERI2, JMJD7-PLA2G4B, TTF2, CARD9,
ATAD2, ATP2B4, MCM6, SETD7, DIS3L, HERC2, EME1, AKAP9, APPL1, SPN, KBTBD11, BCL11A, TCF19, PRR12, CYB5R5, PIK3CB, PRKACB, NLRX1, NUDT16, CBX1, NLRC5, ARHGEF17, RBL1, ERLIN2, NEIL3,
ITGA4, PLCB2, CD33, KNL1, SLA, RASSF2, REXO1L1P, GSE1, RAB3D, NHSL2, CLTCL1, TBC1D2B, FGD2, CCP110, MYO18A, APAF1, LDLRAD4, KDM4A, NHLRC3, WDFY2, PALM2AKAP2, LMBRD2, RCSD1, XAF1, G0S2,
HTT, TMPO, ATG16L2, USP48, GANC, RPS6KA4, RAB11FIP1, FLI1, RP11-848G14.5, ZFP69, CD244, ABCB10, BAHCC1, LYN, GAPT, GPA33, NATD1, DCLRE1B, MCM3, MSH6, ZNF658, POLQ, PRRC1, ATL3, GIT2,
DST, PRIM1, IKZF1, GFI1, TSNAX, CCND3, FUT7, NXPE3, PIK3CD, PTCD2, MTMR4, ZYG11B, ARRDC4, PAQR4, INPP5D, ALOX5, EEF2K, LAIR1, HERC1, WDR76, NIPAL3, MIR1915HG, SLC12A9, P2RY8, JADE2,
ADCY9, CCR2, ZNF618, C16orf54, SLC35E2B, TXNIP, PRSS12, TSC22D3, CD93, ANLN, ARHGEF6, DMXL2, HEMK1, SKP2, PDZD7, JAK2, UHRF1, CDCA7, STX7, PPP1R21, POLA2, HLTF, FAM111A, RASSF4, COX15
